# CPC006 MDST8 6H-ku-0063794-10.0

Organism: Homo sapiens
Source: Enrichr library LINCS L1000 Chem Pert
Set type: genes differentially expressed after treatment with a drug or compound
Resource: https://clue.io/

Up-regulated or higher (87):
- AAMDC (adipogenesis associated Mth938 domain containing)
- ABHD5 (abhydrolase domain containing 5, lysophosphatidic acid acyltransferase)
- ADAM11 (ADAM metallopeptidase domain 11)
- ADRA2A (adrenoceptor alpha 2A)
- AFAP1 (actin filament associated protein 1)
- AGK (acylglycerol kinase)
- AICDA (activation induced cytidine deaminase)
- ALDH4A1 (aldehyde dehydrogenase 4 family member A1)
- ANK2 (ankyrin 2)
- ANP32A-IT1 (ANP32A intronic transcript 1)
- AP3D1 (adaptor related protein complex 3 subunit delta 1)
- ARHGAP25 (Rho GTPase activating protein 25)
- ASAP2 (ArfGAP with SH3 domain, ankyrin repeat and PH domain 2)
- ATP11A (ATPase phospholipid transporting 11A)
- ATP2C1 (ATPase secretory pathway Ca2+ transporting 1)
- BCAT2 (branched chain amino acid transaminase 2)
- BCLAF1 (BCL2 associated transcription factor 1)
- BIN3 (bridging integrator 3)
- BIRC2 (baculoviral IAP repeat containing 2)
- CACNG4 (calcium voltage-gated channel auxiliary subunit gamma 4)
- CACNG5 (calcium voltage-gated channel auxiliary subunit gamma 5)
- CAPN10 (calpain 10)
- CARMIL1 (capping protein regulator and myosin 1 linker 1)
- CASP6 (caspase 6)
- CBLL1 (Cbl proto-oncogene like 1)
- CCL25 (C-C motif chemokine ligand 25)
- CD244 (CD244 molecule)
- CD28 (CD28 molecule)
- CD33 (CD33 molecule)
- CD40 (CD40 molecule)
- CDADC1 (cytidine and dCMP deaminase domain containing 1)
- CDC42EP1 (CDC42 effector protein 1)
- CDK12 (cyclin dependent kinase 12)
- CEBPD (CCAAT enhancer binding protein delta)
- CEP76 (centrosomal protein 76)
- CLDN18 (claudin 18)
- CLEC4A (C-type lectin domain family 4 member A)
- COL1A1 (collagen type I alpha 1 chain)
- COPS7B (COP9 signalosome subunit 7B)
- CORT (cortistatin)
- CRTC1 (CREB regulated transcription coactivator 1)
- DCAF11 (DDB1 and CUL4 associated factor 11)
- DDX28 (DEAD-box helicase 28)
- DERA (deoxyribose-phosphate aldolase)
- DHRS12 (dehydrogenase/reductase 12)
- DLEC1 (DLEC1 cilia and flagella associated protein)
- DRD1 (dopamine receptor D1)
- EIF3M (eukaryotic translation initiation factor 3 subunit M)
- EMC7 (ER membrane protein complex subunit 7)
- ETV2 (ETS variant transcription factor 2)
- FUS (FUS DNA/RNA binding protein)
- GET1 (guided entry of tail-anchored proteins factor 1)
- GGA2 (golgi associated, gamma adaptin ear containing, ARF binding protein 2)
- GHITM (growth hormone inducible transmembrane protein)
- GTF2H3 (general transcription factor IIH subunit 3)
- HCCS (holocytochrome c synthase)
- HCFC2 (host cell factor C2)
- HFE (homeostatic iron regulator)
- HIGD1B (HIG1 hypoxia inducible domain family member 1B)
- HIGD2A (HIG1 hypoxia inducible domain family member 2A)
- HK1 (hexokinase 1)
- HNF4G (hepatocyte nuclear factor 4 gamma)
- HSD17B11 (hydroxysteroid 17-beta dehydrogenase 11)
- INPP5D (inositol polyphosphate-5-phosphatase D)
- JPT2 (Jupiter microtubule associated homolog 2)
- KIF2C (kinesin family member 2C)
- KIF5C (kinesin family member 5C)
- KRTAP2-4 (keratin associated protein 2-4)
- LEPR (leptin receptor)
- MPC2 (mitochondrial pyruvate carrier 2)
- NTRK2 (neurotrophic receptor tyrosine kinase 2)
- PEX5L (peroxisomal biogenesis factor 5 like)
- PHKG2 (phosphorylase kinase catalytic subunit gamma 2)
- PNMA2 (PNMA family member 2)
- PSMB10 (proteasome 20S subunit beta 10)
- PTK2B (protein tyrosine kinase 2 beta)
- RAC2 (Rac family small GTPase 2)
- RBM6 (RNA binding motif protein 6)
- RENBP (renin binding protein)
- RHOV (ras homolog family member V)
- RSU1 (Ras suppressor protein 1)
- TAOK1 (TAO kinase 1)
- TLCD3A (TLC domain containing 3A)
- TWF2 (twinfilin actin binding protein 2)
- VWA7 (von Willebrand factor A domain containing 7)
- ZWILCH (zwilch kinetochore protein)
- ZWINT (ZW10 interacting kinetochore protein)

Down-regulated or lower (119):
- AAGAB (alpha and gamma adaptin binding protein)
- ABCE1 (ATP binding cassette subfamily E member 1)
- ABL1 (ABL proto-oncogene 1, non-receptor tyrosine kinase)
- ACOX1 (acyl-CoA oxidase 1)
- ADCY9 (adenylate cyclase 9)
- AJAP1 (adherens junctions associated protein 1)
- AKTIP (AKT interacting protein)
- ALDOA (aldolase, fructose-bisphosphate A)
- ANKRA2 (ankyrin repeat family A member 2)
- ANO10 (anoctamin 10)
- AOAH (acyloxyacyl hydrolase)
- APOA1 (apolipoprotein A1)
- ARAP3 (ArfGAP with RhoGAP domain, ankyrin repeat and PH domain 3)
- ARHGAP15 (Rho GTPase activating protein 15)
- ARHGAP28 (Rho GTPase activating protein 28)
- ARL1 (ARF like GTPase 1)
- ATRX (ATRX chromatin remodeler)
- B3GALT1 (beta-1,3-galactosyltransferase 1)
- BATF (basic leucine zipper ATF-like transcription factor)
- BCL6 (BCL6 transcription repressor)
- C14orf93 (chromosome 14 open reading frame 93)
- C22orf46P (chromosome 22 open reading frame 46, pseudogene)
- C6orf62 (chromosome 6 open reading frame 62)
- CBFA2T2 (CBFA2/RUNX1 partner transcriptional co-repressor 2)
- CCL18 (C-C motif chemokine ligand 18)
- CD164 (CD164 molecule)
- CDC16 (cell division cycle 16)
- CDK16 (cyclin dependent kinase 16)
- CELA2B (chymotrypsin like elastase 2B)
- CFAP45 (cilia and flagella associated protein 45)
- CHMP6 (charged multivesicular body protein 6)
- CLEC1B (C-type lectin domain family 1 member B)
- CLSTN1 (calsyntenin 1)
- CMPK1 (cytidine/uridine monophosphate kinase 1)
- CNOT3 (CCR4-NOT transcription complex subunit 3)
- CNOT8 (CCR4-NOT transcription complex subunit 8)
- CPNE3 (copine 3)
- CPOX (coproporphyrinogen oxidase)
- CPSF7 (cleavage and polyadenylation specific factor 7)
- CR2 (complement C3d receptor 2)
- CRK (CRK proto-oncogene, adaptor protein)
- DKK3 (dickkopf Wnt signaling pathway inhibitor 3)
- DMAC2 (distal membrane arm assembly component 2)
- DNTTIP2 (deoxynucleotidyltransferase terminal interacting protein 2)
- DPF2 (double PHD fingers 2)
- DSG2 (desmoglein 2)
- DSN1 (DSN1 component of MIS12 kinetochore complex)
- DUSP26 (dual specificity phosphatase 26)
- DUSP7 (dual specificity phosphatase 7)
- DYNLL1 (dynein light chain LC8-type 1)
- EED (embryonic ectoderm development)
- EID1 (EP300 interacting inhibitor of differentiation 1)
- ELAVL4 (ELAV like RNA binding protein 4)
- FAM13A (family with sequence similarity 13 member A)
- GAPDH (glyceraldehyde-3-phosphate dehydrogenase)
- GUCY1A2 (guanylate cyclase 1 soluble subunit alpha 2)
- HLTF (helicase like transcription factor)
- HNRNPH2 (heterogeneous nuclear ribonucleoprotein H2)
- HRH3 (histamine receptor H3)
- HSPH1 (heat shock protein family H (Hsp110) member 1)
- IDUA (alpha-L-iduronidase)
- IFI44L (interferon induced protein 44 like)
- IFT81 (intraflagellar transport 81)
- IGF2R (insulin like growth factor 2 receptor)
- IGHM (immunoglobulin heavy constant mu)
- IL16 (interleukin 16)
- INPP1 (inositol polyphosphate-1-phosphatase)
- IQSEC3 (IQ motif and Sec7 domain ArfGEF 3)
- KLHL35 (kelch like family member 35)
- KRIT1 (KRIT1 ankyrin repeat containing)
- L1CAM (L1 cell adhesion molecule)
- LAMB4 (laminin subunit beta 4)
- MBTPS1 (membrane bound transcription factor peptidase, site 1)
- MELK (maternal embryonic leucine zipper kinase)
- MOG (myelin oligodendrocyte glycoprotein)
- MYO1F (myosin IF)
- NALF2 (NALCN channel auxiliary factor 2)
- NAXD (NAD(P)HX dehydratase)
- NGRN (neugrin, neurite outgrowth associated)
- NPAS1 (neuronal PAS domain protein 1)
- NR2E3 (nuclear receptor subfamily 2 group E member 3)
- OPRM1 (opioid receptor mu 1)
- P2RY13 (purinergic receptor P2Y13)
- PDE4DIP (phosphodiesterase 4D interacting protein)
- PGAP6 (post-GPI attachment to proteins 6)
- PHC1 (polyhomeotic homolog 1)
- PHGDH (phosphoglycerate dehydrogenase)
- PKLR (pyruvate kinase L/R)
- PLEKHH3 (pleckstrin homology, MyTH4 and FERM domain containing H3)
- POLR1HASP (POLR1H antisense, pseudogene)
- RALA (RAS like proto-oncogene A)
- RPL39L (ribosomal protein L39 like)
- SLC26A1 (solute carrier family 26 member 1)
- SMC4 (structural maintenance of chromosomes 4)
- SNX6 (sorting nexin 6)
- STX1A (syntaxin 1A)
- TBC1D1 (TBC1 domain family member 1)
- TMEM243 (transmembrane protein 243)
- TMEM80 (transmembrane protein 80)
- TMT1A (thiol methyltransferase 1A)
- TP53BP2 (tumor protein p53 binding protein 2)
- TRPV6 (transient receptor potential cation channel subfamily V member 6)
- VCAN (versican)
- ZNF783 (zinc finger protein 783)
- ZNF79 (zinc finger protein 79)
- ZNF839 (zinc finger protein 839)
- ZNF84 (zinc finger protein 84)
- ZNF93 (zinc finger protein 93)
- ZNHIT1 (zinc finger HIT-type containing 1)
- ZNHIT2 (zinc finger HIT-type containing 2)
- ZNHIT6 (zinc finger HIT-type containing 6)
- ZNRF4 (zinc and ring finger 4)
- ZP2 (zona pellucida glycoprotein 2)
- ZPBP (zona pellucida binding protein)
- ZRSR2 (zinc finger CCCH-type, RNA binding motif and serine/arginine rich 2)
- ZSCAN12 (zinc finger and SCAN domain containing 12)
- ZSCAN16 (zinc finger and SCAN domain containing 16)
- ZYX (zyxin)
- ZZEF1 (zinc finger ZZ-type and EF-hand domain containing 1)
